# GSE74490 0 V 1 TRIPTOLIDE MOUSE

Organism: Mus musculus
Source: Enrichr library RummaGEO DrugPerturbations 2025
Set type: genes differentially expressed after treatment with a drug or compound
Resource: https://rummageo.com/

Up-regulated or higher (477):
A3galt2 Abcg4 Abra Acbd7 Ackr2 Actl10 Actl9 Acvr1c Adam30 Adgrf4 Adora2b Adra2a Ager Ajm1 Aldh8a1 Alkal2 Amn Ampd1 Ankrd2 Ankrd31 Ankrd34c Ankrd7 Aoc3 Aplnr Apoa1
Apol6 Apold1 Aqp7 Arhgap26 Arid3c Arrdc5 Art1 Art5 Asb11 Asb17 Asb18 Asb9 Atp1a4 Atp1b4 Atp2a1 Atp2b2 Atp8a2 Atxn1 Avpr1b Axin2 B3gnt6 B3gnt7 Baat Barhl1 Brsk2
Bsx Btla Btnl9 Ca14 Cabp7 Cacng5 Calcr Cant1 Capstert Caskin1 Cby3 Ccdc13 Ccdc141 Ccdc154 Ccdc169 Ccdc170 Ccdc200 Ccdc81 Cckar Ccnb3 Cct6b Cd101 Cd300lg Cd4 Cdhr4
Cdk5r1 Cdkl1 Cel Celf3 Celsr3 Cfap206 Cfap53 Cfap70 Chrna3 Chrna4 Cimip5 Cirbp Cirop Cited4 Cldn11 Cldn24 Cldn9 Cnmd Col20a1 Corin Cplx1 Cracd Creb3l4 Crtam Crybb3
Cspg5 Csrp3 Gip Ctnna1 Ctrl Ctss Ctxn2 Cul9 Cux2 Cuzd1 Cxcr5 Cyp17a1 Daam2 Dbx2 Dcst2 Des Dlx3 Dnai7 Dnase2b Dnd1 Dnhd1 Dok3 Dpysl4 Drd3 Dyrk4
Rho Eaf2 Ecm2 Edar Emilin3 Epha10 Ephx3 Eqtn Erich5 Erich6b Esyt3 Etv3l Evpl Exd1 F13b F2rl3 Fabp12 Fam124a Fam184b Fam186a Fasl Fbxo41 Fbxo43 Fbxw10 Fermt3
Fezf2 Fgf17 Flg Fhl5 Fitm1 Fmr1nb Foxd4 Fpr2 Frem1 Fscn2 Fxyd4 G6pc2 Gab3 Galnt16 Galr2 Gast Gfap Gfra3 Ghsr Gjd3 Gltpd2 Glyatl3 Gng3 Gnmt Gp1ba
Gp9 Gpat2 Gphb5 Gpr160 Gpr25 Gpr26 Gpr4 Gpr45 Gpr62 Gpr65 Gpr83 Gprc5d Gramd1c Grep1 Grk1 H3-4 Has1 Hdc Hexim1 Hhatl Hhipl2 HLA-DMA Hsd17b6 Htr4 Htr5a
Il12a Il17f Il21 Il22ra2 Il31 Impg2 Ism2 Itga2b Itgal Itgb6 Itih1 Itih3 Itih4 Jhy Kbtbd13 Kcnd3 Kcne4 Kcnj6 Kcnj9 Kcnk13 Kcnk16 Kcnk9 Kcns1 Kdm4d Kif17
Klhdc7b Klhdc9 Klrk1 Kncn Krt222 L1cam L3mbtl1 Lag3 Lars2 Lct Ldhc Ldlrad1 Lep Lgals12 Lhx4 Lman1l Lmod1 LOC728392 Lrg1 Lrrc31 Lrrc36 Lrrc43 Lrrc69 Lrrc73 Lrriq4
Lrrn4cl Lrtm3 Majin Mb Mcidas Mep1b Mfsd2b Mip Mixl1 Mmp21 Mmrn2 Mos Mogat1 Mpp2 Mpp4 Mrc2 Mroh2a Mroh6 Msantd1 Muc13 Muc19 Myh11 Myh15 Myh7b Mylk3
Mymx Myo1a Myo1f Myo1g Mypn Myrfl Mzb1 Necab3 Nek10 Nek11 Nek5 Neurod2 Neurog2 Noxred1 Nr5a1 Nwd1 Oaz3 Odad2 Opn5 Or5au1 Oscar Ovgp1 P2rx1 Pabpc1l Pacsin1
Pde6b Pdzd2 Pdzk1 Pecam1 Pex6 Pgc Pglyrp4 Phf24 Phgr1 Phkg1 Phyhipl Pip5kl1 Pkd1l3 Pla2g12b Pla2g4d Pla2g4f Plekhg6 Plscr5 Plxnc1 Pmel Poln Polr2a Pou4f3 Ppfia4 Ppp1r1c
Ppp1r42 Prdm14 Prickle2 Prkcg Prok1 Prph2 Psmb11 Psmd2 Ptger1 Pygm Qrich2 Raf1 Rapsn Rasgef1c Raver2 Rbbp8nl Rhag Rhof Riiad1 Rlbp1 Rnf222 Rnf223 Rpgrip1 Rpl3 Rsph4a
Rspo2 Rtl9 Rxfp4 Sapcd1 Saxo4 Saxo5 Sbspon Scg5 Scml4 Scn8a Scube2 Sdr42e2 Sebox Sec31b Septin1 Serpinc1 Serpine3 Sfpq Sftpb Sh2d4b Shisa8 Sin3b Slc10a5 Slc15a2 Slc16a12
Slc17a8 Slc17a9 Slc22a13 Slc22a2 Slc23a2 Slc23a3 Slc24a1 Slc3a1 Slc4a9 Slc5a11 Slc8a3 Slit3 Smco2 Smim17 Smim18 Snorc Snx31 Sohlh2 Spag5 Spatc1l Spdef Spem1 Spem3 Spi1 Spmip10
Spmip8 Spon1 St6galnac5 St8sia5 Star Stpg4 Strc Sv2a Svopl Synpo2l Sytl1 T Tac4 Tafa4 Tagln3 Tas1r2 Tas1r3 Tasl Tbx21 Tcfl5 Tcp11 Tecta Tek Tekt2 Tex11
Tex29 Tex46 Tex51 Tfcp2l1 Tg Tgm5 Tgm6 Tgm7 Themis Ticam2 Tigd3 Tincr Tktl1 Tldc2 Tll2 Tmc4 Tmdd1 Tmed6 Tmem121b Tmem145 Tmem236 Tmprss5 Tmprss7 Tnfrsf13c Tnfsf13b
Trank1 Trat1 Trex2 Trhr Trim50 Trim72 Tsga10ip Tshr Tssk3 Ttll3 Ttn Ucma Upk3b Vtn Vwce Wdr49 Wfdc8 Wfikkn2 Wipf3 Xkrx Ybx1 Zbtb34 Zc3h12d Zdbf2 Zfp385b
Zfp541 Zfp750

Down-regulated or lower (931):
2900026A02Rik, Aak1, Aar2, Abhd17b, Abhd17c, Abraxas2, Acbd3, Ackr3, Actr5, Acvr1, Acvr1b, Adgrl2, Adm2, Adrm1, Ahctf1, Ahdc1, Ahr, Ajuba, Akap1, Akap8, Akirin2, Alg10, Alkbh1, Amigo1, Ammecr1l,
Amotl2, Ampd3, Ankle2, Ankmy2, Ankrd1, Ankrd50, Ankrd54, Anks6, Ap1g1, Aqp5, Arf6, Arfgap1, Arfgap3, Arfgef1, Arhgap21, Arhgap39, Arhgap6, Arl13b, Arl4a, Arl4c, Arl8a, Armc5, Armc6, Dok1, Arv1,
Asap3, Asb8, Bnc1, Asxl1, Asxl2, Atf1, Atf7, Atg16l2, Atp2b1, Atxn7l2, Atxn7l3, Aunip, Avl9, Axin1, B3gat2, B4galt7, Bag5, Bahcc1, Bambi, Bard1, Bbs12, Bcl2l1, Bcl3, Bcl7a, Bcl9,
Bcorl1, Bdnf, Bend3, Bhlhe22, Bhlhe41, Bloc1s5, Brat1, Brd10, Brd3os, Brd8, Brix1, Brpf1, Btbd3, Btbd7, Btbd8, Btg1, Bud13, Cacul1, Camsap1, Casc3, Cblb, Ccdc102a, Ccdc14, Ccdc191, Ccdc6,
Ccdc66, Ccdc71, Ccl2, Ccm2, Ccn1, Ccn2, Ccnq, Cd2bp2, Cd300lb, Cdc25a, Cdc27, Cdc42ep1, Cdca7, Cdin1, Cdk17, Cdk20, Cdk8, Cdkn2b, Cdx2, Cebpb, Cep135, Cep57, Cep68, Cgas, Chaf1a,
Champ1, Chd7, Cited2, Clcf1, Clip2, Clpx, Clspn, Cmtr2, Cnnm4, Cnot2, Cnot6l, Coa7, Cog3, Coil, Cpsf7, Crk, Csf1, Csnk1d, Csnk1g3, Csnk2a2, Ctcf, Ctdsp2, Ctdspl, Ctu1, Cwc22,
Cwf19l2, Cyp26b1, D5Ertd579e, Dagla, Daxx, Dcaf1, Dcaf15, Dcaf17, Dclre1a, Dcp1a, Dctn4, Ddit4, Ddx28, Ddx31, Ddx3x, Ddx55, Det1, Dffb, Dhrs3, Dhx33, Dicer1, Disp1, Dlg3, Dnajb12, Dnajc27,
Dnmbp, Dnmt3b, Dse, Dsel, Dtwd2, Dtx4, Dusp1, Dusp16, Dusp18, Dusp6, Dusp7, Dvl2, E2f5, E2f6, Edc3, Eed, Efna1, Efna4, Efnb1, Eif3a, Eif4enif1, Elac1, Elf2, Ell2, Epc1,
Epc2, Erbb2, Ercc6, Eri1, Errfi1, Esco1, Ets1, Ets2, Eva1c, Exog, Faap24, Fam110b, Fam117b, Fancf, Fastkd2, Fastkd5, Fbxl14, Fbxl5, Fdxacb1, Fem1a, Fem1b, Fhip2a, Fhl2, Filip1l, Fiz1,
Fjx1, Flrt3, Fn3krp, Fnbp4, Fosb, Foxa2, Foxc1, Foxf2, Foxg1, Foxk1, Foxo1, Foxp1, Frmd4a, Fubp1, Fzd7, G2e3, Gas1, Gata6, Gatad2b, Gcnt1, Rgs16, Gfra2, Gga3, Gjb3, Gjb4,
Gjd3, Gm527, Gmeb2, Gmppb, Gne, Gnl3, Golga1, Gpatch1, Gps2, Grb7, Grwd1, Gtf3c4, Gtf3c5, Gtpbp3, Gtpbp4, H1f0, H1f2, Hars2, Has2, Haus3, Herpud1, Hgh1, Hif1an, Hjurp, Hk2,
Hlx, Hmgxb3, Hmgxb4, Hmox1, Hnf1b, Hnrnpdl, Hs1bp3, Hsdl1, Hsf2, Hspa5, Hyal2, Ibtk, Ice1, Ice2, Ier2, Ier3, Ier5l, Ifnlr1, Ift81, Ighmbp2, Igsf9, Il1r1, Il34, Il4ra, Inava,
Ing3, Inhba, Ino80, Inpp1, Rif1, Ints13, Ints14, Ints15, Irak2, Ireb2, Irf2bp1, Irf2bp2, Irf2bpl, Isg20l2, Itfg2, Itga5, Itpk1, Itprid2, Iws1, Jcad, Jmjd6, Jmy, Jrk, Jun, Jund,
Kank1, Kat14, Kat5, Kat6a, Kat6b, Kat7, Katnbl1, Kcnn4, Kctd1, Kdm2b, Kdm3b, Kdm4b, Kdm8, Khsrp, Kics2, Kif20b, Kif21b, Kif2a, Kif7, Klf13, Klf2, Klf3, Klf6, Klhdc3, Klhl18,
Klhl25, Klhl8, Klhl9, Kmt2b, Kras, Krr1, Kti12, L3mbtl3, Larp4, Lca5, Lins1, Lipt1, Lipt2, Lmo4, Lnx2, Lpar1, Lpcat1, Lratd1, Lratd2, Lrfn4, Lrrc42, Lrrc47, Lrrc61, Lrrc8d, Lsm11,
Lsm12, Lsm14a, Luzp1, Lzts2, Macir, Maco1, Malt1, Map2k7, Map3k3, Mapk1ip1l, Mapk6, Mapk7, Marchf7, Marcks, Mat2a, Mat2b, Max, Mbip, Mcl1, Mdm4, Mecp2, Med31, Med8, Mef2d, Meis1,
Metrnl, Mettl14, Mettl3, Mettl4, Mex3a, Mex3d, Mfhas1, Mga, Mid1ip1, Mier2, Mims1, Mios, Mkrn3, Mllt10, Mlst8, Mms22l, Mgat1, Mogs, Mphosph6, Mphosph8, Mplkip, Mrgpre, Mrm3, Mrpl44, Mrpl50,
Mrps2, Mrps30, Mrtfa, Msl2, Mtcl1, Mtif3, Mtmr10, Mtmr12, Mtnap1, Mtpap, Mtss1, Mynn, Myo9a, N4bp1, Naa15, Naa16, Naa30, Naa40, Nbn, Ncbp3, Nck1, Nckap5l, Ncoa3, Ncoa5, Ncoa6,
Ndst1, Ndufaf4, Nedd9, Nelfa, Nfatc3, Nfkbiz, Nfrkb, Nfxl1, Nhsl3, Nifk, Nmd3, Nob1, Nol4l, Nol8, Nol9, Nom1, Nosip, Notch2, Nr2c1, Nr2c2ap, Nr2f2, Nr3c1, Nr4a1, Nrg1, Nxpe3,
Obi1, Ofd1, Opa3, Orai1, Orc5, Osbpl11, Otud4, Oxsr1, P2ry2, Pacsin3, Pafah1b1, Pard3, Parp11, Parp16, Pars2, Patl1, Patz1, Pax9, Pcbp1, Pcgf5, Pdcd4, Pde4a, Pde4b, Pde7a, Pdgfa,
Pdhx, Pelo, Per2, Pex11a, Pex26, Pex5l, Pfkfb3, Phc2, Phf12, Phf20, Phf3, Phlda1, Phlda3, Phldb2, Phrf1, Pi4k2a, Pibf1, Pigc, Pik3c2b, Pim3, Pip4k2b, Pisd, Plcd3, Plcl2, Plekha1,
Plekhf1, Plekhg3, Plekho1, Pmepa1, Pnrc2, Pogz, Pold3, Polh, Polr1b, Polr1f, Polr2m, Polr3a, Polr3d, Polr3e, Pomk, Ppp1r13b, Ppp1r15b, Ppp2r2a, Ppp4r2, Ppp4r3a, Pprc1, Ppwd1, Prag1, Prcc, Prdm15,
Prickle1, Prkaa1, Prmt6, Prpf3, Prpf38b, Prr12, Prss22, Prune1, Ptbp3, Ptcd1, Ptch1, Pthlh, Ptp4a1, Ptpn2, Ptpn3, Pum1, Pum2, Pwwp2b, Pxk, Pygo2, Qki, Qrich1, Qrsl1, Qtgal, R3hcc1l,
Rab11fip2, Rab11fip5, Rab14, Rab23, Rab9, Rabif, Rad1, Ralgds, Rap2b, Raph1, Rassf8, Rbak, Rbm12, Rbm25, Rbm43, Rbm5, Rcl1, Rcor1, Rcor3, Repin1, Rev1, Rexo4, Rfx1, Rfxap, Rgma,
Rgmb, Rgs3, Rhno1, Rhob, Rilpl1, Rin2, Riok1, Riok2, Riox1, Ripk1, Rmp24, Rnase12, Rnaseh1, Rnf139, Rnf144b, Rnf168, Rnf2, Rnf217, Rnf220, Rnf31, Rnf4, Rnf8, Rnps1, Ror2, Rpf1,
Rpp14, Rprd1b, Rprd2, Rps27a, Rps6ka5, Rps6kc1, Rpusd2, Rpusd4, Rrp1b, Rrp8, Rrs1, Rsrc2, Rubcn, Rundc3b, Runx3, Rusc2, Rwdd3, S1pr1, S1pr2, Sack1h, Sacs, Sap30, Saysd1, Sbno2, Scaf8,
Sco2, Scyl3, Sec24b, Selenoi, Sema4b, Sema4c, Senp7, Setmar, Sf3a2, Sgf29, Sgk1, Sgo1, Sh2b2, Sh3bp4, Shprh, SIAH1, Sik1, Sin3a, Siral2, Ska2, Slc20a2, Slc22a23, Slc25a28, Slc25a46, Slc29a2,
Slc33a1, Slc35b3, Slc35e4, Slc38a2, Slc4a1ap, Slc71a2, Smad1, Smad2, Smap2, Smarcad1, Smarcd1, Smc3, Smg9, Snapc2, Snapc4, Snrnp48, Snw1, Snx16, Snx24, Snx33, Socs2, Socs3, Socs5, Sox12, Sox13,
Sox2, Sox4, Sp1, Sp3, Spart, Spice1, Spns1, Spred1, Spry1, Spry2, Spryd3, Spsb1, Src, Srek1ip1, Srfbp1, Srsf10, Srsf3, Srsf4, Ssx2ip, St3gal1, St6galnac4, Stk38, Stk38l, Ston1, Stxbp3,
Styk1, Sugp2, Syde1, Syne3, Synj2, Tab1, Tacc2, Tada1, Taf1a, Taf5l, Tasor2, Tbc1d10b, Tbc1d17, Tbc1d25, Tbpl1, Tbx18, Tdg, Tead4, Tefm, Tent4a, Terf1, Terf2, Tex10, Thap11, Thap3,
Thbd, Thumpd1, Tiam2, Timeless, Timm10, Tjap1, Tjp1, Tlk1, Tlnrd1, Tm2d3, Tmem11, Tmem121, Tmem168, Tmem185b, Tmem200a, Tmem201, Tmem263, Tmem39a, Tmem41a, Tmem60, Tmem86a, Tmem87b, Tnfaip3, Tnfaip8, Tnip1,
Tnrc6a, Tns3, Tns4, Tprn, Traf1, Traf3ip2, Traf4, Trib2, Trim13, Trim16, Trim24, Trim27, Trim3, Trim32, Trim33, Trim35, Trim46, Trim47, Trim59, Trim8, Trip10, Trmt5, Trmt61a, Trp53bp1, Trp53rkb,
Tsc22d1, Tsr1, Tstd2, Ttk, Ttc33, Ttf1, Twist1, Txlna, Tyw3, Ube2j2, Ube2o, Ubtd1, Uhrf2, Ulk3, Unk, Upf2, Urb2, Urgcp, Usp10, Usp3, Usp30, Usp35, Usp42, Usp54, Usp6nl,
Uspl1, Utp25, Utp4, Vezf1, Vkorc1l1, Vps37c, Vps37d, Vps4b, Vsir, Wac, Wapl, Wdfy2, Wdr47, Wdr59, Wdr73, Wdr74, Wdr91, Wnt7b, Wtap, Xbp1, Xkr8, XNDC1N, YAE1, Yeats2, Yeats4,
Yju2, Ythdf1, Ywhag, Zbtb12, Zbtb14, Zbtb17, Zbtb22, Zbtb26, Zbtb33, Zbtb38, Zbtb4, Zc2hc1a, Zc3h12a, Zc3h13, Zc3hav1l, Zcchc14, Zcchc8, Zdhhc5, Zfand2b, Zfand5, Zfat, Zfp1, Zfp12, Zfp2, Zfp212,
Zfp24, Zfp260, Zfp263, Zfp28, Zfp318, Zfp322a, Zfp354c, Zfp36l2, Zfp407, Zfp451, Zfp467, Zfp518a, Zfp518b, Zfp524, Zfp553, Zfp583, Zfp592, Zfp608, Zfp62, Zfp628, Zfp637, Zfp638, Zfp639, Zfp647, Zfp703,
Zfp740, Zfp746, Zfp775, Zfp787, Zfp827, Zfp90, Zfp91, Zfp93, Zfyve16, Zhx2, Zkscan6, Zkscan8, Zmym2, Zmynd19, Zmynd8, ZNF180, ZNF189, ZNF221, ZNF282, ZNF317, ZNF358, ZNF566, ZNF606, ZNF644, ZNF688,
ZNF777, Zrsr2, Zscan20, Zscan22, Zscan26, Zzz3

Study: GSE74490
